MGS1290 Murine heart deletion Df 11 17 on chrom 11 v WT GSE14802
Mus musculus, Enrichr library SysMyo Muscle Gene Sets

Study: GSE14802
Set type: genes differentially expressed in disease samples or models against controls
Resource: http://sys-myo.rhcloud.com/

Down-regulated or lower (145):
Emg1, Igdcc4, Tmem11, Flii, Guk1, Magt1, Atp6v0a2, Ube2ql1, Kdr, Acot1, Myo5b, Rgs19, Slc18b1, Igsf1, Timm10, Zfp449, Tsr1, Fgf9, Prkab2, Sh3bp5, Adrb1, Alkbh5, Rab11fip5, Slc22a23, Mpeg1,
Srebf1, Qrsl1, Acox1, Arap2, Eci1, Gja1, Bri3bp, Ldhb, Cd274, Asb5, Hsp25-ps1, Slfn5, Gid4, Tom1l2, Hjv, Slc41a3, Doc2g, Slc25a20, Endog, Creb3l1, Lpgat1, Acat1, Nt5m, Agpat2, Oma1,
Zfp385b, Vstm4, Lingo3, Hspb8, Hmgcs1, Cdc14b, Manba, Dbi, Slc47a1, Zdhhc9, Trappc2b, Ucp3, Ptpre, Agpat3, Canx, Thra, Klhl30, Pstpip2, Tnfrsf12a, Mlycd, 1110002E22Rik, Ddx17, Grb14, Afap1l2, Cmtm6,
Hspa5, Lrrfip1, Tnfaip2, Klhdc8a, Ckap4, Pno1, Rmdn3, Lbh, Fam43a, Cdh11, Emc6, Magi3, Myh7, Fkbp4, Ppp4r2, Hspe1, Hdac9, Mpdz, Rras2, Uck2, Med9, Usp22, Cluh, Pacsin2, Vwa1,
Mief2, Clybl, Chid1, Ncor1, Nudt8, Kcnd2, Tbc1d4, Plce1, Egr1, Frmd6, Ndufaf8, Fbp2, Hif1a, Bex1, Styxl2, Rfx7, Natd1, Irx4, Pkia, Crybg3, Mrpl55, Hsph1, Rxrg, Asph, 2310022B05Rik,
Cyb5d2, Aig1, Pm20d1, Nlk, Atpaf2, Fam81a, Tuba8, Cops3, Grip2, Dipk2a, Anxa5, Hmcn1, Rrp36, Rnf144a, Fbxl5, Map2k3os, H2bc21, Csrp3, Map2k3, Twf2
